Organism: Homo sapiens
Source: Harmonizome dataset Tahoe Therapeutics Tahoe 100M Perturbation Atlas
Set type: drug perturbation
Association: gene-drug perturbation associations by differential expression of gene following drug perturbation
Measurement: gene expression by RNA-seq

Increased expression (100):
ASPH CLTC ITCH HSPA8 DSPP ENO1 SET P4HA1 VEGFA HSP90AB1 FAM13A MYH9 DTNA RPS2 NDRG1 VMP1 TMEM123 CREB5 DSTN DNAJC5 LDHA ITGB1 MLLT6 PPP2R2A TOM1L1
SPAG9 LIMCH1 EIF4A2 HOOK2 ADARB1 ANLN NPM1 EGFR SETD5 CANX FLNB ESYT2 NCKAP1 KTN1 MYOF RPL3 MYO9A AURKA PGK1 SLFN5 ECT2 FAM219A APLP2 NRIP1 NMD3
ANO6 RPL19 CENPF DSG2 TOP2A HSP90B1 DHX40 EIF4G1 SMG1 APP TAOK1 SYNE2 ATXN2 HSPA9 JMJD1C NCOA3 RAD23B POTEF KDM2A PRPF40A PKM ASPM UBR2 KRT19 EEF1A1
ATAD2 PFDN4 ELF3 RSRC2 TAC4 PNN GNPDA1 BZW2 P4HB ESRP1 ITGB6 ARHGEF12 AHR ZC3H11A CALM1 DST KDM3A SLC22A23 RREB1 EIF4G2 PDS5B PRKDC YEATS2 NBEAL1 PPP1R9B

Decreased expression (100):
- RPL23 (ribosomal protein L23)
- ERBB2 (erb-b2 receptor tyrosine kinase 2)
- LASP1 (LIM and SH3 protein 1)
- TRIO (trio Rho guanine nucleotide exchange factor)
- RPL35A (ribosomal protein L35a)
- PBX1 (PBX homeobox 1)
- TMSB10 (thymosin beta 10)
- CATSPERB (catsper channel auxiliary subunit beta)
- THSD4 (thrombospondin type 1 domain containing 4)
- PSMD3 (proteasome 26S subunit, non-ATPase 3)
- EXT1 (exostosin glycosyltransferase 1)
- YWHAB (tyrosine 3-monooxygenase/tryptophan 5-monooxygenase activation protein beta)
- SMYD3 (SET and MYND domain containing 3)
- PTK2 (protein tyrosine kinase 2)
- ALCAM (activated leukocyte cell adhesion molecule)
- GNAS (GNAS complex locus)
- GRB10 (growth factor receptor bound protein 10)
- CDK12 (cyclin dependent kinase 12)
- DDX5 (DEAD-box helicase 5)
- LGALS12 (galectin 12)
- S100A8 (S100 calcium binding protein A8)
- LUC7L3 (LUC7 like 3 pre-mRNA splicing factor)
- TMTC2 (transmembrane O-mannosyltransferase targeting cadherins 2)
- S100A9 (S100 calcium binding protein A9)
- KAZN (kazrin, periplakin interacting protein)
- BCAS1 (brain enriched myelin associated protein 1)
- GOLGB1 (golgin B1)
- NAALADL2 (N-acetylated alpha-linked acidic dipeptidase like 2)
- MDK (midkine)
- IFI6 (interferon alpha inducible protein 6)
- SHANK2 (SH3 and multiple ankyrin repeat domains 2)
- MDM2 (MDM2 proto-oncogene)
- RIMS2 (regulating synaptic membrane exocytosis 2)
- DYNLRB1 (dynein light chain roadblock-type 1)
- DNAH14 (dynein axonemal heavy chain 14)
- ZMYND8 (zinc finger MYND-type containing 8)
- YBX3 (Y-box binding protein 3)
- GRB7 (growth factor receptor bound protein 7)
- MAPK8 (mitogen-activated protein kinase 8)
- NT5C2 (5'-nucleotidase, cytosolic II)
- EHMT1 (euchromatic histone lysine methyltransferase 1)
- GMDS (GDP-mannose 4,6-dehydratase)
- BCAS3 (BCAS3 microtubule associated cell migration factor)
- PDLIM5 (PDZ and LIM domain 5)
- IL1RAPL2 (interleukin 1 receptor accessory protein like 2)
- SP100 (SP100 nuclear body protein)
- MSI2 (musashi RNA binding protein 2)
- RARRES1 (retinoic acid receptor responder 1)
- INTS6 (integrator complex subunit 6)
- AKAP13 (A-kinase anchoring protein 13)
- ABTB2 (ankyrin repeat and BTB domain containing 2)
- FHIP1A (FHF complex subunit HOOK interacting protein 1A)
- CTNNA1 (catenin alpha 1)
- RBM47 (RNA binding motif protein 47)
- AP3B1 (adaptor related protein complex 3 subunit beta 1)
- POU2F1 (POU class 2 homeobox 1)
- TPT1 (tumor protein, translationally-controlled 1)
- CD46 (CD46 molecule)
- TENM2 (teneurin transmembrane protein 2)
- NEDD4L (NEDD4 like E3 ubiquitin protein ligase)
- ARID4B (AT-rich interaction domain 4B)
- ANKRD28 (ankyrin repeat domain 28)
- PRRC2C (proline rich coiled-coil 2C)
- UGCG (UDP-glucose ceramide glucosyltransferase)
- ZFHX3 (zinc finger homeobox 3)
- TFRC (transferrin receptor)
- SFPQ (splicing factor proline and glutamine rich)
- SLC7A2 (solute carrier family 7 member 2)
- MYO1D (myosin ID)
- PACS1 (phosphofurin acidic cluster sorting protein 1)
- INSR (insulin receptor)
- RNF216 (ring finger protein 216)
- PMEPA1 (prostate transmembrane protein, androgen induced 1)
- PAWR (pro-apoptotic WT1 regulator)
- RASA2 (RAS p21 protein activator 2)
- MYL12B (myosin light chain 12B)
- DHX9 (DExH-box helicase 9)
- RBM25 (RNA binding motif protein 25)
- RBM5 (RNA binding motif protein 5)
- PPP3CA (protein phosphatase 3 catalytic subunit alpha)
- RPLP1 (ribosomal protein lateral stalk subunit P1)
- KIF16B (kinesin family member 16B)
- ABHD17C (abhydrolase domain containing 17C, depalmitoylase)
- EIF4G3 (eukaryotic translation initiation factor 4 gamma 3)
- RPL37 (ribosomal protein L37)
- RPS24 (ribosomal protein S24)
- HMGB1 (high mobility group box 1)
- DENND1B (DENN domain containing 1B)
- ANKRD11 (ankyrin repeat domain 11)
- TP53INP2 (tumor protein p53 inducible nuclear protein 2)
- PPM1D (protein phosphatase, Mg2+/Mn2+ dependent 1D)
- HNRNPC (heterogeneous nuclear ribonucleoprotein C)
- PTPN1 (protein tyrosine phosphatase non-receptor type 1)
- RPL34 (ribosomal protein L34)
- PHF20L1 (PHD finger protein 20 like 1)
- ASCC3 (activating signal cointegrator 1 complex subunit 3)
- RAB7A (RAB7A, member RAS oncogene family)
- TC2N (tandem C2 domains, nuclear)
- PITPNC1 (phosphatidylinositol transfer protein cytoplasmic 1)
- CTNND1 (catenin delta 1)

Set: L-Thyroxine (sodium salt pentahydrate)_BT-474
L-Thyroxine (sodium salt pentahydrate) perturbation in BT-474 cell line (Tahoe Therapeutics)
